Organism: Homo sapiens
Source: Enrichr library LINCS L1000 Chem Pert
Set type: genes differentially expressed after treatment with a drug or compound
Resource: https://clue.io/

Up-regulated or higher (75):
- RPL18 (ribosomal protein L18)
- C11orf71 (chromosome 11 open reading frame 71)
- CREBBP (CREB binding lysine acetyltransferase)
- ANXA7 (annexin A7)
- RENBP (renin binding protein)
- USP14 (ubiquitin specific peptidase 14)
- CAPZA2 (capping actin protein of muscle Z-line subunit alpha 2)
- NQO2 (N-ribosyldihydronicotinamide:quinone dehydrogenase 2)
- ARFIP1 (ARF interacting protein 1)
- RASGRF1 (Ras protein specific guanine nucleotide releasing factor 1)
- BCL6 (BCL6 transcription repressor)
- REEP4 (receptor accessory protein 4)
- CASP1 (caspase 1)
- TRIM13 (tripartite motif containing 13)
- ATP2B1 (ATPase plasma membrane Ca2+ transporting 1)
- CCDC144A (coiled-coil domain containing 144A)
- BTBD2 (BTB domain containing 2)
- CSF2RA (colony stimulating factor 2 receptor subunit alpha)
- DPH2 (diphthamide biosynthesis 2)
- ATXN10 (ataxin 10)
- LAP3 (leucine aminopeptidase 3)
- APOE (apolipoprotein E)
- ASB4 (ankyrin repeat and SOCS box containing 4)
- ANXA11 (annexin A11)
- FRZB (frizzled related protein)
- CD58 (CD58 molecule)
- NPEPL1 (aminopeptidase like 1)
- DSN1 (DSN1 component of MIS12 kinetochore complex)
- IL16 (interleukin 16)
- ABI2 (abl interactor 2)
- ABCC8 (ATP binding cassette subfamily C member 8)
- RGS5 (regulator of G protein signaling 5)
- ADCYAP1 (adenylate cyclase activating polypeptide 1)
- RREB1 (ras responsive element binding protein 1)
- CACNG5 (calcium voltage-gated channel auxiliary subunit gamma 5)
- SLC5A6 (solute carrier family 5 member 6)
- ATP5PF (ATP synthase peripheral stalk subunit F6)
- ALDOB (aldolase, fructose-bisphosphate B)
- PLS1 (plastin 1)
- CD3G (CD3 gamma subunit of T-cell receptor complex)
- ADRA1A (adrenoceptor alpha 1A)
- COPS8 (COP9 signalosome subunit 8)
- BTF3 (basic transcription factor 3)
- COPS7B (COP9 signalosome subunit 7B)
- CENPM (centromere protein M)
- ARID5B (AT-rich interaction domain 5B)
- NOL3 (nucleolar protein 3)
- CD81 (CD81 molecule)
- ADH5 (alcohol dehydrogenase 5 (class III), chi polypeptide)
- WNT7A (Wnt family member 7A)
- PRCP (prolylcarboxypeptidase)
- WSB2 (WD repeat and SOCS box containing 2)
- CUL5 (cullin 5)
- EDA2R (ectodysplasin A2 receptor)
- EIF5B (eukaryotic translation initiation factor 5B)
- BBS4 (Bardet-Biedl syndrome 4)
- FTH1P5 (ferritin heavy chain 1 pseudogene 5)
- DPM2 (dolichyl-phosphate mannosyltransferase subunit 2, regulatory)
- ZNF451 (zinc finger protein 451)
- ZWINT (ZW10 interacting kinetochore protein)
- IGFBP1 (insulin like growth factor binding protein 1)
- ABHD2 (abhydrolase domain containing 2, acylglycerol lipase)
- SPINK2 (serine peptidase inhibitor Kazal type 2)
- TNFRSF21 (TNF receptor superfamily member 21)
- AHCYL2 (adenosylhomocysteinase like 2)
- IL21R (interleukin 21 receptor)
- SOX11 (SRY-box transcription factor 11)
- CCHCR1 (coiled-coil alpha-helical rod protein 1)
- PKLR (pyruvate kinase L/R)
- LGI1 (leucine rich glioma inactivated 1)
- APOBEC3A (apolipoprotein B mRNA editing enzyme catalytic subunit 3A)
- TIPARP (TCDD inducible poly(ADP-ribose) polymerase)
- BUB1 (BUB1 mitotic checkpoint serine/threonine kinase)
- RPA1 (replication protein A1)
- CD4 (CD4 molecule)

Down-regulated or lower (53):
ZNHIT3 XBP1 NR3C1 BTD KIF14 NOS3 NPR2 TALDO1 COQ6 AGPAT3 AKT1 TANC2 DNTTIP2 EIF4B BHLHE40 PDS5A ADGRE3 HHLA1 ASGR1 ASAH1 LINC00574 LLPH CARMIL1 SH3BP5 AGPAT4
PLEKHH3 IGHA1 CDKN2D ARHGEF6 CCDC92 ADAM23 HSPG2 AKR1C1 HUS1 NALF2 CDV3 ZYX PRPF18 ANKRD49 MVB12B PROS1 IQGAP1 ETAA1 IPO9 GOLGA2 C6orf62 TUBB6 NR1H2 BAD JAG1
ATAD2 CXCL1 AP3S2

Gene set: CPC005 A549 24H-fluorometholone-10.0
